# RPUSD1

Organism: Homo sapiens
Source: CM4AI KOLF21J CRISPRi Gene Perturbation Atlas, Harmonizome

Up-regulated genes (258):
THSD8, PROSER3, C13orf46, IRX2, WNT11, C1GALT1C1L, MSX2, NOBOX, GALR2, ANGPTL8, SERTM2, CABP4, B3GNT3, MRLN, LRRTM3, NLRC4, SPDYC, SERPIND1, KCNH2, NUDCD3, GPR68, FCAR, SCN3A, APOD, CBLN3,
TPCN2, FH, ELOVL2, ADAT3, SPIRE1, HCLS1, CBLN1, MYL3, OOSP4B, NRM, OR56A4, CD79A, TUBB2B, TBC1D3I, TBC1D26, MLF2, CYP4A11, MAP2K4, OR1B1, CCL25, SPACA7, FAM13C, MORC1, SPOCK2, AIPL1,
OR2AJ1, TUBA8, TTPA, SYT10, RFX5, OR5V1, BMP8A, F2, OAS2, PEAR1, TPRX1, SNRNP48, PDCL2, TUBA3D, LY75, TRIM39, UTS2B, PRR29, CDH5, SLCO2B1, PKHD1L1, TRIM29, USHBP1, SKOR2, FLNC,
MSI1, HTR1B, PHGR1, OTOP3, DNAAF1, CCL5, CLEC18B, ZC3H12D, CD34, NUTM2A, EMCN, DEFB109B, SYCE1L, ASGR2, KCNA5, S100A14, MILR1, DDC, SLPI, PIGZ, CFAP206, LECT2, MOK, LTB, QRICH2,
KRT19, HSPB9, DDN, TSPAN1, DNAH10, SLA, FAM240C, COX7A1, IGFBP1, TAS2R13, PTGFR, SLC25A11, OTOF, ARSI, MPP4, ITIH2, ZWINT, SPATA25, SMIM5, NCCRP1, DPEP2NB, SPEM1, GJC1, PMM2, OLIG3,
CSRP2, PDE9A, APOBEC4, CIMAP2, ALPG, KLHL35, MFAP5, OR2A25, HAL, UGT2B17, GRM6, KCNK3, PRB4, LCN1, SERPINI1, HBG2, RGS10, ANO5, CCL17, GPRC5A, ADH5, STAP1, CEP162, CRX, TEX12,
NPIPB15, COMMD10, COX14, ACBD7, ZFP37, MYO1G, SPRN, TAL2, TACSTD2, KCNN4, TRPC6, PIP5K1A, IFRD2, FRG2C, PAX8, SPATA22, B3GNT8, RAD9B, SPIC, EHF, FASN, PRR15L, DLX2, KLK3, PTPRC,
GIMAP4, ERICH4, WNT2, P2RY2, S100Z, TRIM31, CBX8, ZC3H11C, AQP8, INPPL1, ZAP70, EOMES, CSF1R, BUD31, KNL1, NSUN4, S100B, UGT2B15, GRM1, NLRP10, MRPL45, MYF6, H2AC11, UBA7, SCAI,
CENPO, CLEC12A, SEC14L3, ZNF699, ZBTB47, ZNF766, GATA1, FAM81B, HES2, OR52P1, MRPS30, WHR1, NELFB, BICD1, TSSK6, SAA1, PIGW, MRC1, WHAMM, AQP9, DONSON, TMEM184A, TMC8, PSMB10, BTBD16,
NFAM1, SLC2A2, AMPD3, ZNF143, SGPP2, CGB7, FGF4, SULT1A4, TM4SF5, OR56B2, GH1, PSORS1C1, NOX1, ATP1A4, KIF4B, CCNB3, LY6G6D, C1orf232, PCDHB9, PCDHGA12, GABRR1, SLC5A7, MYO1D, GTSF1, IBSP,
C5orf52, NR2C1, ITGB2, LYPD6B, ACKR1, FNDC9, SP5, SPMIP10
